Organism: Mus musculus
Source: Enrichr library RNAseq Automatic GEO Signatures Mouse
Set type: genes differentially expressed between conditions of a GEO RNA-seq study

Up-regulated or higher (250):
Sipa1l1, Krtcap2, Cxcl10, H2ac4, Abca2, Stxbp1, Tincr, Sestd1, Atf5, Sh2d4b, Drp2, Dennd4a, Ptgfrn, Pidd1, Mus81, Naip2, Cars1, Lars2, Mpzl3, Atp8b4, Spon1, Igsf10, Sptbn2, Ampd1, Fut7,
Bckdk, Usp36, Rpl13, Pnp, Rrp8, Bbs10, Gle1, Sack1e, Hbegf, Cpne6, Bst2, Tgfb3, Bbs9, Slc4a8, Zfp983, Rnf213, Slc20a1, Ptprs, Plekha1, Sae1, Abcb1b, Arhgef10, Ltbp4, Fbxl22, Cubn,
Gart, Trpv2, Myo18a, Muc13, Speer1k, Fbxw17, Zfp608, Kcnh4, Srm, Kcnj8, Gm15580, Mrps12, Cd2, Ipo4, Mttp, Rbms2, Synpo, Agpat4, U2af2, Map7d1, Adcy4, Taf4b, Grcc10, Mpst, Btbd19,
Jrk, Rwdd3, Carmil3, Rnaseh2a, Gtf2f2, Abcb1a, Chlsn, Aldoc, Niban2, Asns, Rpl27-ps3, Ilf2, Arhgef9, Sema4a, Ndrg2, Fam13a, Tesmin, Mtrr, P2ry12, Lta, Per3, B4galt3, Rbck1, Slc39a14, Speer1g,
Gsdme, Gabarapl1, Repin1, Usp31, Wdr62, Ddx56, Tns2, Ahi1, Nme1, Hemk1, Prnp, Syngap1, Alad, Tssc4, Arhgef5, Tspan13, Rpl19-ps11, Gata1, Angptl2, Phc2, Capn5, Brd8dc, Jaml, Tango6, Shroom3,
Pnkp, Trpm6, Lca5, Psme2, Ube2m, Dab2, Iqgap3, Prickle1, Mpp2, Cib1, Il18rap, Smpdl3b, Gpr55, Afg3l1, Polr3e, Atic, Smn1, Dip2c, Cchcr1, Pigz, Rpl27, Lrp12, Camk4, Nfkbid, Shmt2,
Igsf8, Snai3, Pop5, Anxa1, Rab3d, Pkp3, Nupr1, Cntrob, Pcx, Uhrf1, Tbc1d32, H2ac20, Gm15371, Ric8b, Mrgpra6, Lrwd1, Aatf, Sars1, Stoml1, Dhx58, Mid1ip1, Herc3, Sipa1l2, Aldh18a1, Neurl3,
Mier2, Ddrgk1, Tnc, Slc7a5, Osm, Grin3b, Xkr5, Pla2g4c, Sh3bp4, Psd3, Pkhd1l1, Dnajc10, Gad2, Mrpl17, Prr5l, Ptgr1, Rras2, Nup62, Ipo5, Kif5c, Timm13, Hk2, Nomo1, Nup210l, Rnf157,
Khsrp, Gm7645, Ifi211, Dnajb5, Chac1, Slc9a5, Amd1, Rnf180, Utp4, Abcb6, Cdkn2b, Trmu, Tubb2b, Rhebl1, Cryz, Gcnt2, Gzmb, Rbm28, Speer1j, Gm21992, Cdk5rap2, Gm8428, Lrrc49, Ctps1, Rpl18-ps1,
Tns1, Uxs1, B3gnt2, Yars1, Vars1, Stambpl1, Zfp598, Mylk, Adsl, Osbpl1a, Nfic, Mars1, Cmtr2, Mocos, Foxk2, P2ry14, Ncf4, H2-Q4, Irak2, GM43337, Dennd2b, Dpysl4, Cldnd1, Ran, Trim46

Down-regulated or lower (250):
Vsir, Nat2, Parm1, Dipk1a, Yod1, Fibp, Hipk2, Eml4, Rasa3, Capzb, Nipal1, Trav12-2, Scarb1, Wdr12, Gimap6, Mxd1, Mboat1, Chmp1b2, Klhl18, Cd48, Zhx1, Ap3s1, Atp1b3, Ccdc6, Atmin,
Otud1, Twf1, Zfp973, Zswim6, Zfp654, Gpr171, Adamts3, Asnsd1, 1110059E24Rik, Sfrp1, Carf, Cep120, Rap1a, Hnrnpul1, Gm4767, Trav5-4, Bin2, Tada2b, Atxn1, Cdc27, Ube2e3, Amigo2, Epas1, Stk38, Fam117b,
Aamdc, Trav12n-2, Irf4, Trav12d-2, Sirt1, Ostm1, Dynlrb1, G6pdx, Sri, Osbpl8, Nfatc3, Smg8, Slamf6, Myb, Vhl, Cnst, Coq5, Cpped1, Trav6d-6, Sptlc2, Rbmx, Trav7-5, Adam19, Cdkn1b, Bloc1s1,
Trbc2, Hsd17b4, Atad2b, Spryd4, Tnfrsf1b, Msl1, Stk26, Mapre2, Rnf144a, Tnfrsf26, Chst2, Pmepa1, Lif, Jade3, Ccdc69, Lcp2, Nras, 0610030E20Rik, Smug1, Gorab, Cnih4, Cnot6, Psap, Stk24, Gnpda1,
Rap2c, Calcoco1, Spast, Tm2d1, Ikzf3, Nemp1, Gm13147, Stk10, Efcab14, Mat2b, Rab19, P2rx7, Ccng1, Glg1, Rnf125, Fam120a, Gpkow, Cfl2, Srp72, Ppdpf, Ripor2, Trav6-5, Frmd8, Bend3, Ncoa4,
G3bp2, Rab27a, Son, Cdc50a, Slc43a1, Ranbp6, Ppp1r21, Maf, Psen1, Tmem181a, Trav7-4, Rundc1, Usp38, Eloa, Auh, Ing2, Plagl2, Txndc12, Sntb2, Atp6-ps, Bmi1, Abcd1, Sting1, Dnajc16, Dazap2,
N4bp2l1, Dhrs7, Clcn3, Hsbp1, S1pr1, Helz, Dpy19l3, Ero1a, P2ry10, Eci2, Golph3l, Zfp518b, Rala, Smo, Fam117a, Skida1, Mospd3, Sesn3, Rora, Cpt1a, Man1a2, Trav19, Mrtfb, Plpp6, S100a11,
Klf2, Cpne1, Plcb4, Rnf2, Wipf2, Pde3b, Pde4b, Pgk1, Lsm14b, Tacc3, Cpm, Vps26a, Tlk1, Gpd2, Mospd1, Nlk, Uhmk1, Tox2, Ube2r2, Hif3a, Paxbp1, Trbc1, Srsf11, Tcf7, Bcl9,
Zdhhc6, Wdr45, Il19, Siae, Trim62, Ythdc2, Kat6a, Trav6-6, Zdhhc24, Kdm7a, Ube2g1, Mcl1, Trav14-3, Myo6, Trac, Selenot, Mia3, Ankrd13c, Atp2b1, Sub1, Igf1r, Adgra3, Golph3, Zbtb33, Nebl,
Slc25a23, Tnfsf14, Plekha7, Heg1, Dennd11, Arl5a, Gbp4, Laptm4b, Uap1, 4930453N24Rik, Top1, Ccdc25, Ipmk, Ccpg1, Xk, Rbl2, Tdrp, Aldh6a1, Plxnc1, Aebp2, Cops2, Cip2a, Cd164, Avl9, St8sia6

Gene set: 27 Allergic Helper-2 Cell-Associated GSE77105 2
Study: GSE77105
